Organism: Homo sapiens
Source: KnockTF
Method: differential expression after knockdown or knockout of a transcription factor or cofactor; direction is not given

Most changed genes, in the source's order (500):
MGP, SCG2, LBH, ASB5, PNOC, LCN1, SLAIN1, THBS1, IGFBP7, MRAP2, RD3, RPRML, CDH5, NFE2, CHI3L1, SELENOP, TMEM100, A2M, C11orf96, LHX8, CST6, OSGIN1, TRPC7, CPNE6, LOC400891,
IL7R, ZNF750, TMEM121B, PRTN3, FAP, CCDC3, SCG5, GLDN, RP1, HTRA1, IL13RA2, DAPL1, ST8SIA2, TREM2, GXYLT2, DTHD1, SRRM5, NCKAP5, FIBIN, LY6G6E, BMPER, DYDC2, SOST, WFDC1, SLC39A12,
GLT8D2, MYBPC2, ZCWPW2, PLA1A, FGFBP2, PHOSPHO1, CXCL13, IL2, TAC3, COXFA4L2, PI3, PALLD, ADAMTS15, IL32, TNNC1, RFTN1, LMO2, PWWP3B, SERINC5, RAB20, TYRP1, PYY, NTN4, TCF24, CEMIP2,
BCO1, NNMT, RERGL, SLC44A4, AURKC, F2RL1, WNK4, PDGFRL, CAGE1, TBC1D28, C1QTNF2, LRIG3, FGF2, AFMID, NMBR, CCDC122, ALDH1A1, KLRC3, KIR3DL1, SLC2A5, PLAG1, TDO2, MAP4K2, C3, PAEP,
KCNV2, CES5A, FLJ13224, NOD2, MYOT, RGL4, CCN2, GADL1, PLA2G3, LOX, CYP11B2, EFNB2, GSG1L, PTX3, CXorf65, COL5A1, DTX4, MAMDC2, KCNJ1, INMT, LRRC32, LOC401134, ASB9, F2R, LEP,
SPACA1, LOC647323, CAV1, TMEM38A, RFPL1S, LOC340017, DPPA5, CDH16, PCDHGB8P, MYOF, LECT2, MAP1LC3C, MMP2, OR51E1, UBE2QL1, ITGA11, IL18R1, PVALB, SSTR1, FNDC5, FGF23, FAM167B, RBM24, C17orf67, CRIP3,
TECTB, XIRP1, SULF2, BEAN1, SCGB1A1, SLC9A9, PDE6C, TSPAN5, C2CD4A, COL12A1, SLC35F4, STYXL2, OLFML2A, ZNF488, IRF6, CA9, GNG8, ZNF732, SPATA9, NLGN1, R3HDML, CYP26B1, PHLDA1, NHERF2, ODAPH,
PLPP4, CIMAP1C, S100B, DEGS2, RGS20, PTPRT, DEFB132, MICAL2, SEMG2, OR7A5, C1QC, MTTP, LRRC15, LRRC4B, TMTC1, DBIL5P2, CST9L, ZNF517, LINC02870, KRT80, SPATA8, SLC4A3, TIMP4, ALOX12B, CD69,
ECM2, RANBP3L, GBP2, TGFBR2, GUCY1B2, CCDC110, H3C11, SIAH3, KCNJ4, OIT3, GAB2, C5, ATP2A3, HLA-DRA, IRAG1, DSG1, CABP2, ELAVL2, ALDOC, COL6A3, SMOC2, NXPH1, LOC283194, CTAGE11P, AZGP1P1,
TMC1, ABCC3, LOC100288123, SEPTIN3, LOC283038, SLC22A8, ANO5, CCDC27, KRT81, PMS2P4, PRSS12, SYT2, LOC340357, LTF, CYP26A1, RAET1E, CD72, LINC02915, SHISA3, SEMA3E, OPRK1, BST1, LOXL2, H3C1, C8G,
PDE1B, FGG, CLEC12B, ELANE, GPIHBP1, TTYH1, CNGA3, CRY2, CCDC69, HYAL1, ADGRD1, MAOB, NFATC2, FBN1, NRTN, PLK2, DGKI, MAFB, QPCT, KCTD12, COL6A5, ZNF674, SLC60A1, LOC285768, GPR88,
CCN5, ATP6V0A4, ROR1, KLHL11, CTHRC1, MMP8, ISG20, CYP4F2, SYTL5, FBLIM1, PCK1, LIN28B, FBXO32, CALR3, RELN, SPO11, FRMD1, LRRK2, SLC23A1, NEK5, GAL3ST3, IGSF21, DNAJC6, S100A12, KRT35,
RNF39, TDRD12, LRRC55, CFAP126, TAGLN, BFSP1, ADGRF2P, SPATS1, FIGLA, NRSN1, LY75, GNAT3, RLN3, PDP1, RXRG, MPPED2, EDDM3B, D2HGDH, LOC100268168, ADAMDEC1, SOCS3, LRRC17, JAKMIP3, THBS2, NPPB,
DHRS7C, SELE, KCNIP1, PRR16, C3P1, AADAC, ENPP7, TSSK4, DUSP21, BCL6, KL, TEKT2, SERPINB2, ADGRE3, ITGAX, PRG3, RFLNB, VIPR1, CFAP97D1, HTRA4, SNX31, WDR97, NHLH2, SLC44A3, CCL13,
CMA1, EN2, GABRA3, EXD1, ARL4C, TMEM196, MTHFD1L, GALNT17, PLCZ1, IL17F, FBLN2, TMEM119, CCDC159, FGF16, HNRNPA3P1, RASGEF1B, GPR84, LOC284788, POSTN, ASCL3, NEURL1B, IL5, CHRM5, BTBD18, SOAT2,
DMRTC2, TMEM176A, CITED1, TNP1, DLK1, TAC1, FSCN2, PGR, CD163, FSTL5, MTNR1B, LOC151174, PSG2, EDARADD, PLPPR4, TM4SF4, TEX12, ZNF662, ZIC3, CFAP299, CRNN, SKAP1, TNFSF4, TGFB3, KCNG4,
EVPLL, AKNAD1, TRIM54, PTGER4, SPRY1, LOC340074, PLAC9, STON1, C1orf105, CPA3, HCK, EYS, CCDC80, ALX1, CPA4, TAS2R38, FSIP1, DAZL, AIM2, P2RY13, ZNF702P, CA3, TNF, JUN, CDKN2A-AS1,
CPA1, HAVCR2, KRT72, DOK3, IL17B, CDRT15L2, AKR1C3, RNF212, PAGE4, SGIP1, OPN1SW, SDR9C7, NR5A1, S100A10, PPARG, TAAR3P, SH3D19, ENO2, CCDC190, S1PR3, HSD17B6, IL27, BNC1, TPM1, CCK,
PCDH12, CDH3, LIM2, RIBC2, CRYGA, F2RL2, TP53INP1, RASIP1, FZD10, BBOX1, C9orf50, KCNS1, IL7, LRP4, DLX6-AS1, ZCCHC13, PARP15, KIAA0408, CBLN1, APOD, PRSS23, PRDM16, SCN7A, DHRS13, GPR183,
VNN2, CCRL2, PDE9A, CDKL5, RLBP1, PFKFB4, GPR18, ZNF415, C1QTNF6, NGEF, SESN3, TOP1P2, CA4, CHGB, CAMK2N1, FAM170A, LOC100132077, C1orf210, MEPE, PIK3AP1, C16orf82, CKMT2, ABCC2, FA2H, SPINT3

Perturbed factor: POU5F1 (DataSet_01_05)
